MGS723 Murine age10wk left ventricle male transverse aortic constriction v sham GSE18224
Mus musculus, Enrichr library SysMyo Muscle Gene Sets

Study: GSE18224
Set type: genes differentially expressed in disease samples or models against controls
Resource: http://sys-myo.rhcloud.com/

Up-regulated or higher (185):
Enpp1, Zyx, Ccn1, Mrc2, Tgm2, Dbn1, Spry1, Ctdspl, Pamr1, Cebpb, Tgfb3, Acta1, Tgfbi, Fbln2, Capg, Bri3, Prss23, Rhbdf1, Ecm1, P3h3, Notch4, Nudt18, Anxa5, Cda, Cdk1,
Rcn3, Mmp23, Tspan9, Pycr1, Tbx15, Frzb, Prelp, Pcolce2, Vcan, Ttc39a, Ncf1, Dennd4a, Junb, Tnip1, Ddr1, Etv5, Col5a1, Ier5, Col8a1, Nppa, Fkbp5, Col16a1, Kcnt2, Comtd1, Itih5,
Shisa4, Kctd15, Cyb561, Mybpc2, Pde8a, Enah, Ift122, Ctsz, Rbp1, Dnaja4, Slain2, Hspa1l, Synpo, Col4a2, Rapgef1, Emilin1, Tspan17, Erbin, Cyb5r3, Itga9, Gck, Vwa1, Pcolce, Igfbp6, Ptprn,
Ltbp3, Ccdc68, Col6a2, Uchl1, Hspb7, Eva1b, Mxra7, Col4a4, Spsb4, Prkag3, Mknk2, Pfkp, Jak3, Samd4, Synpo2l, Parp3, Rtn4, Setd7, Nkain1, Ltbp2, Vim, Nnmt, Ankrd1, Plekhg2, Myh7,
Tagln2, Itgbl1, Serpinf1, Col4a1, Dync1li1, Lman1l, Ltbp4, Plekho1, Srpx2, Plcg2, Iah1, Smoc2, Flnc, Atad2, Nmrk2, Myot, Otulin, Mfap5, Dap, Sema3f, Edn3, Ahnak2, Dok7, Loxl1, Zfp423,
Zmat3, Myl12a, Kif26b, Mt2, Scarf2, Fbn1, Mvp, P4ha1, Comt, Tmem43, Cox19, Bgn, Ace, Tubb2a, Cx3cl1, Thbs4, Cst6, Serpine1, Ptger4, Nlrc3, Igsf1, E230013L22Rik, Nrap, Napepld, Kif5b,
Cep83, Trim47, Pcbp4, Lrrc2, Hspb6, Fstl3, Endod1, Svep1, Nherf4, Pmepa1, Pon2, Hspb8, Nuak1, Taok3, Smap1, Sqstm1, Mllt11, Arfgap3, Lrp11, Cnksr1, Lrrk1, Hsp25-ps1, Dst, Hectd2os, Kremen1,
1500009L16Rik, Igfbp7, Cilp, Dok1, Nipsnap3b, Sertad4, Mical1, Bag2, Aqp8, Pdlim1
